Set: TET3
Species: Homo sapiens
Database: Harmonizome dataset CM4AI KOLF21J CRISPRi Gene Perturbation Atlas
Description: tet methylcytosine dioxygenase 3. Members of the ten-eleven translocation (TET) gene family, including TET3, play a role in the DNA methylation process (Langemeijer et al., 2009 [PubMed 19923888]).[supplied by OMIM, Nov 2010] (NCBI Entrez Gene Database, 200424)
Set type: gene perturbation
Association: gene-gene perturbation associations by differential expression of gene A following perturbation of gene B
Measurement: gene expression by RNA-seq

Increased expression (229):
FPR3, TSGA13, OR2A42, TNNI1, MILR1, GRXCR2, TBX15, GJB1, SLC15A5, PLCH2, NANOS3, CABP4, ANKRD29, NRN1, NTRK2, SIX6, PDE6C, CLEC12A, FGF22, CHRNG, ZNF492, SPAM1, FBLN7, UNC45B, GADL1,
IKZF1, ETV7, CHRNB2, ARHGEF25, WAS, HIGD1C, RASGRF1, ANXA2R, PSD4, HLA-DPA1, CPLX3, SULT6B1, CACNG1, TDRD9, LRRC10B, ACVRL1, FOXJ1, MUC20, MUC22, NT5E, IL2RA, CD34, PCDHA2, LOC107986837, CLDN14,
GPR34, UNC5CL, DNAAF1, SRGN, TAF9B, IQCF1, GC, WNT16, ST6GALNAC1, MCHR1, GBP4, CTXND1, LHFPL7, H2BW2, H1-8, DUSP29, SPACDR, H1-6, SLC7A13, SPATS1, GPR37L1, C15orf62, GATA1, TFEC, NHLRC1,
KCNAB1, TMEM236, UROC1, IDO2, SP140, VIT, CFAP99, AWAT1, PGC, C1QL4, GATA5, ABCB11, SAMD11, C7, TACR2, CNTFR, SPDYE16, C6orf118, KCNT1, TLE6, RDH16, TMEM132D, CAMK2A, ERICH6B, INHA,
AKNAD1, IL36R, TTC9B, IL11, PPP1R14D, ZCCHC12, PLA1A, IL21R, CDHR4, VWA7, AKR1B15, RGS11, LCT, POF1B, DQX1, GSTT2B, KLHL1, PHGR1, NOX1, KLK7, ILDR2, GPR150, KCNA7, PCDHAC1, C4B,
ZBTB7C, WNT4, SMPD1, ADRA2A, GOLGA8N, NLRP14, NMBR, TMPPE, IL9R, CRYBA1, NT5DC4, ACSBG2, GDPD4, PLAC8, SLC6A20, DAW1, PGR, CISH, ART4, CCL21, MPZL2, MT1A, MST1, TTC36, ABCA13,
IL17B, CARD9, ANKRD33, ZMYND10, ZNF823, GGN, DNAH8, PTGDR, FGF17, DCAF12L2, FNDC1, WNK4, PSMA8, CD86, TRPM1, ASCL3, PTPN7, NPPA, FGF14, CRYZL2P-SEC16B, CLCN1, TRDN, SMG7, AKR1E2, MXRA8,
MYOF, NRL, OMG, ZNF763, NUDT1, ANTXR1, ARSA, LIG4, SLC6A6, ATN1, TUBGCP4, MAPK10, BTN2A2, CFAP45, NOD2, SCN1B, TP53BP1, ITGA2B, SLC2A11, MORN4, ZNF8, LRRTM1, ARID5B, STK38L, AHNAK2,
MYO18B, HES4, RAD51, SMARCE1, RINL, CCDC200, REST, TIGD6, CIBAR1, ADD2, DNAAF2, THAP3, TMEM245, BAK1, LDHA, CEP63, TNRC6C, CSKMT, NUB1, EHD4, MTMR9, GRIA4, WDR76, PPP1R12B, DNTTIP2,
HSBP1, KLHL8, MYH9, EMC6

Decreased expression (111):
NR1I2, AMDHD1, CA7, BAIAP3, GCK, TTLL10, TMEM191C, DUSP8, CACNA1I, BAAT, KCTD11, CYP2J2, TP53TG5, SPAG6, PABPC1L2A, CYSRT1, ASIC4, COL6A6, ZNF688, WSCD2, BTN3A3, PCDH19, RGS9, RSPH6A, ABCB1,
LOXHD1, PPP1R21, H4C5, KLHL10, CLUL1, BCL6, PWWP3B, DDC, HK2, ACKR3, RAN, MAT1A, EPHA3, HTR3E, SDS, NDUFA3, ZNF888, RASIP1, BRME1, RNF207, MFAP3L, ZNF454, AGBL5, RHOF, ARPC3,
EIF3M, MRPS35, NOP56, FTCD, MBLAC2, PCDHB3, ALCAM, KNSTRN, COQ3, ZNF14, RBX1, VMAC, NES, MAPRE1, RAB11FIP2, TENT4A, TMEM234, SPAG7, PHF7, IGFLR1, ELMO3, TDRD7, EFCAB6, OSTN, PI4KA,
TNFRSF13C, LRRC39, CRIP2, SDR42E2, TEPSIN, ADPRHL1, SEC11C, FBP2, SLC35E3, ASCC1, TBX19, ADAP2, NDUFB2, ZFYVE26, ELOVL5, RPS27L, ANKRD44, NACC2, TMEM37, VIL1, USP25, NUDCD2, UBXN4, FRMPD3, IGSF1,
VPS28, GTF2I, ZNF883, COPG1, NR2C2AP, DDX28, HSPA4L, SEMA3D, SSTR2, PBX3, CD4
